A549 FEDRATINIB 10NM 24H
Homo sapiens, Enrichr library Sciplex Drug Perturbation Signatures 2025

Set type: genes differentially expressed after treatment with a drug or compound
Resource: https://jaspar.elixir.no/

Up-regulated or higher (500):
CAVIN1, GOLGB1, MAP3K2, ZNF573, LLGL2, PRKCE, PPP3CA, DCBLD2, SLX4IP, FUCA2, CLOCK, SERF2, SNAP29, METTL2A, FAM168A, CRIM1, EXOC6, PUM1, SFTPA2, LAMC1, TASOR2, MTCL2, ANTXR1, RPS2, SPC25,
LOC112694756, BMP6, AKR1C2, CAMKMT, SET, RPS9, NACC2, POLR2L, NCAPD2, CENPE, NIN, MAP1B, JAK1, MIDEAS, ZZEF1, AKR1C3, G3BP2, PDE4D, PPP1R8, SLK, KCNK5, TAOK1, PLP2, LAMP1, PTEN,
RPL27A, VPS26A, ADAR, ACTG1, SYMPK, PTP4A2, ATP2B4, FGFR4, PSMD1, ZFR, NEDD4L, NUP153, SRC, PARK7, IREB2, SON, SERPINA2, POLR3A, BSG, P4HA2, DIAPH3, EIF2AK1, ERGIC2, UBE2D3, UBE2K,
PRKAR1B, BCL2L2-PABPN1, NUCKS1, MED27, DDX23, ASXL2, ZKSCAN1, GCLM, ROCK2, GRIN2D, CDC27, CEP112, EIF4G3, NSMCE2, STN1, MLLT10, RPL18, COXFA4, PKP4, TLK1, C1QBP, MPDU1, GANAB, LANCL1, ACSL3,
SLC7A5, SCD, NDE1, WAC, RDH11, ITGB1, UGGT2, AGPS, EIF3A, IGFBP4, MAPKAP1, ENO1, GSTP1, DOCK5, CENPP, RC3H2, SLF2, SEC63, MAP3K13, CLU, HDGF, KIF18B, HACL2, RANBP2, MRPS18B,
GGA2, TPI1, TBCA, RPS5, RPS7, HPS3, SCAF1, PTGES2, SSH1, HDAC8, THRAP3, RNF157, ANP32A, PA2G4, SDC1, UQCRFS1, COL4A4, SEPTIN7, BTBD7, RGS3, SOS2, FLNA, DLG1, SCARB1, CD99L2,
AHCTF1, ZFAND5, YAF2, ARHGEF11, ARTN, PRKDC, RNGTT, CENPF, ILF3, SLC25A39, OTUD7B, PCLAF, PANK2, FADS2, DHX36, RPS14, CHN1, EPS15L1, FAF1, ATP11C, HUWE1, CHML, KPNB1, GRB2, S100PBP,
ECPAS, CLIP1, MYH10, CLPTM1L, CD81, CDK5RAP2, NFYC, TPX2, RABGAP1L, CAPRIN1, FAM114A1, PPIB, SPNS1, PCM1, KIF4A, KPNA1, NDUFA9, CARMIL1, HSP90AA1, COX8A, ZMIZ1, CRTAP, CALR, KRT8, ZNF367,
AURKB, POLR1A, ARB2A, EMC3, DDX46, SSR2, EDC3, KPNA2, RPL35A, NAP1L1, AGAP3, RPL37A, SIPA1L3, ATP1B1, CANT1, SEL1L, METAP2, EIF4G1, MSN, LYRM4, S100A4, ATRAID, AURKA, DNAJA1, FTSJ3,
PDE3A, HSPH1, ALCAM, TRAPPC9, MTREX, IDH1, REV3L, RPS4X, VIM, OTUD5, DPM2, KRIT1, PIK3C2A, MAZ, CCNB2, B4GALT5, ANKS1A, DSPP, ADI1, H1-10, TRIM37, PRKAG1, CALM3, SEPTIN9, JPT1,
TNFRSF10A, EEF2, PLEKHA5, RPL15, SMIM44, CLSPN, CEMIP2, BASP1, NCAPG2, YWHAE, RPL3, ARL4C, AKR1C1, NDUFS8, RPL19, LARS1, MORC2, MAGT1, UNKL, UBE4B, PHPT1, CEP89, LMAN2, SYCP2, PDE10A,
GAPDH, GART, MPHOSPH9, VCL, TBC1D4, ALDH3A1, STK38, DENND5B, LYPLA1, SRGN, P4HB, MRPL20, TUFM, MLEC, PSME4, IQSEC2, FARSB, RPS15, FANCC, RPS3, TIMELESS, CCDC88A, CHD4, PRPSAP2, RPS16,
CKAP4, PCYOX1, CDK12, PSENEN, TAGLN2, MARCHF6, FCHO2, COL5A2, RCOR1, RPLP2, USP22, ZFP36L2, SRBD1, PKM, ARHGEF12, SLC7A11, FASN, EIF3H, MICU1, KRT7, GNAQ, SGCE, SBNO1, ANKRD11, SNRPA,
BBS4, DDX56, PRRC2C, SLC38A10, CD151, HOMER2, RALY, AUTS2, SMARCA1, RPL23A, RPS13, NCOA3, TMSB10, PHTF2, UGDH, AP1S3, PATL1, AGR2, SERPINB6, ALDH1A1, RPS24, RNF149, SSRP1, PBX1, PTPRM,
RFWD3, USP54, TMBIM6, PPP4R3A, AKAP12, MAP7, FBXO17, PCMT1, MRTFA, RAB6A, RPLP0, TOP2A, RPS8, MIB1, EIPR1, PUM2, LMCD1, ABCC5, CLPTM1, PIGL, PFN1, EEF2K, PTGR1, WWC1, TGOLN2,
MYO1E, CHORDC1, TYW1B, F11R, BAZ1B, GDI2, RFX3, POF1B, HPGD, EZR, KANSL3, HDLBP, MTMR12, IPO5, SAPCD2, ADCY9, TMEM131, KMT2C, HACD3, ZNF217, FKBP3, EP300, PSMB5, MFF, ABCC1,
TK1, DMWD, NPM1, U2SURP, RRBP1, IQCJ-SCHIP1, ZXDC, UBB, MON2, NQO1, HSP90AB1, PLEC, VPS72, LRRC58, TJP1, PRDX1, NUBPL, BCAS1, ASPM, MKI67, RPS6, TBCD, ANKRD6, SMARCC2, C1QTNF6,
ATAD2B, TMF1, ANLN, ZNF654, CADM2, CANX, RPL38, MGME1, RAI14, INTS7, ASPH, CEACAM6, RCN1, PMEPA1, EPRS1, MUSK, STAT6, EEF1B2, SUZ12, GLG1, SETDB1, POLK, CTSL, RPS20, SERBP1,
CBX5, MARCKS, RAB10, MCCC2, BICD1, DIDO1, RPL18A, NDFIP2, MYADM, RYK, WEE1, SLC4A7, RIC8B, TEAD1, FTH1, ZNF292, PILRB, MSH2, DDX6, COX7A2, SNF8, PPM1G, SERINC3, CD55, FTL,
ZNF532, KIF16B, RPL13A, HCFC1, RPL11, CNOT6L, YEATS2, PRAG1, ARL6IP1, YWHAZ, WNK1, TMEM120B, RPLP1, IER2, ISG20L2, WDR20, KRT81, RPS23, RPL37, FBXW7, ZCCHC8, MYL6, NONO, MCM9, DNMT1

Down-regulated or lower (499):
ABCC2 ABCC3 ABCC4 ABI1 ABLIM1 ACAP2 ACBD3 ACTN4 ACTR2 ACYP2 ADAM10 AGAP1 AHCYL2 AHI1 AKAP13 AKAP9 AKR1B1 AKT2 AKT3 ANKFY1 ANKIB1 ANKRD17 ANKRD27 ANXA1 ANXA4
AOPEP APP APPBP2 APTX ARFGEF1 ARFGEF3 ARHGAP18 ARHGAP26 ARHGAP5 ARHGEF28 ARHGEF3 ARID4B ARL15 ARL8B ARMH3 ARSD ASAP1 ASH1L ATE1 ATOSA ATP6V0A1 ATP6V0E1 ATRN ATXN2 AUH
AVL9 B4GALT1 BAZ2B BCAR3 BCAS3 BICC1 BIRC6 BLTP3A BLVRB BMPR1B C2CD5 CAAP1 CACNA1D CAMK1D CAMK2D CASK CCDC91 CCND1 CCND3 CDC42BPA CDC42BPB CDK17 CDK5RAP1 CDR2 CDS2
CELF1 CEP126 CHD1 CLDN2 CLINT1 CLIP2 CMC1 CNKSR3 CNTN1 CNTNAP3 CNTNAP3B COL4A5 COP1 COX6A1 CP CPLANE1 CRK CRLF3 CRTC1 CSNK2A2 CTPS2 CTSD CUX1 CWF19L2 CYP24A1
CYP2S1 CYP4F3 CYRIB CYSTM1 DAPK1 DCAKD DCTN4 DENND1A DENND4A DENND4C DGKH DHRS3 DHX57 DIAPH2 DIPK1A DNAJC22 DNMT3A DROSHA DSCAML1 DST DUSP4 DYNC1LI1 EFTUD2 EHBP1 EHMT1
EIF4G2 EML4 EPAS1 EPHX1 EPN2 EPS8 ERC2 ERCC6L2 ETNK1 ETV6 EVI5 EXOC2 FAM107B FAM13B FAM222B FBXL17 FBXL20 FGA FGB FGD6 FGFR1 FHIT FLNB FN1 FNDC3B
FOSL1 FOXK1 FOXP1 FTO GALK2 GALNT1 GAN GCC2 GCLC GCNT3 GFPT1 GNPDA1 GOLGA8B GOLM1 GOLPH3L GPATCH2L GPATCH8 GPCPD1 GRAMD1A GRB14 GSR GTF2IRD2B GTF3C2 HEATR5B HECTD4
HERC1 HERC4 HIPK3 HM13 IBTK IFT74 IGF1R IGSF11 IMMP2L IPO7 IQGAP2 ITGB5 JARID2 JMJD1C JUP KANK1 KANSL1 KAT6B KDM5B KDM6A KIAA0232 KIAA0319L KIAA1671 KIAA1958 KIF13A
KIF13B KIF21A KIFC3 KPNA4 LCLAT1 LCOR LIPH LONRF2 LOXL2 LPGAT1 LPP LRMDA LSM14A LTBP1 LUC7L3 LYN MACF1 MAGED1 MALT1 MAP3K20 MAPK8IP3 MARK3 MAVS MBD4 MBNL1
MCU MDN1 MEGF9 METTL16 METTL6 MFHAS1 MFSD6 MIS18BP1 MITF MKLN1 MLLT3 MLXIP MTHFD1 MTHFD1L MTR MUC5B MYO19 MYO1D MYO5A MYOF N4BP2L2 NBEA NCOA1 NCOR2 NDUFA10
NEDD4 NFAT5 NFATC3 NFX1 NINL NIPBL NLGN4Y NOSTRIN NPAT NPLOC4 NR1D2 NRAS NRG1 NRP1 NSD1 NTRK3 NUFIP2 NUP210 NUP214 NXN OSBPL10 OSBPL3 OSBPL9 P3H2 P3H4
PACS1 PAN3 PAQR5 PARD3 PARD3B PARP4 PATJ PCDH9 PCSK5 PDE1C PDE7B PDE8A PDGFD PDLIM5 PDXDC1 PDXK PHACTR2 PHIP PHLPP1 PHYKPL PIAS1 PIBF1 PICALM PIR PLCB1
PLCB4 PLEKHA7 PLEKHH2 PLPP1 PLS3 POLR3C PON2 POU2F1 PPP1R12A PPP4R3B PPP6R2 PREPL PRG2 PRKCA PRKD2 PRPF40A PRPF6 PSD3 PSMD11 PSME3IP1 PTK2 PTPN12 PTPN3 PTPRJ PTPRK
PTRH2 PUS7 QSER1 RAB2A RAD21 RAD51B RANBP17 RAP1GAP2 RARB RBFOX2 RBFOX3 RBM20 RBM39 RBM47 RBM6 RBPMS RERE RHOQ RHPN2 RICTOR RIOK3 RNASE1 RNF111 RNF169 RNF19A
ROBO1 RPAP2 RPL8 RPS19 RPS27 S100A11 S100A6 SAE1 SBF2 SCAI SCFD1 SCLT1 SCMH1 SCN9A SDCCAG8 SEC11A SENP6 SEPTIN6 SERINC1 SERPINE1 SETBP1 SETD5 SH3BP4 SH3D19 SH3KBP1
SHANK2 SHLD2 SIK3 SKIL SLA2 SLAIN2 SLC12A2 SLC16A4 SLC25A2 SLC2A3 SLC39A11 SLC39A9 SMAD2 SMAD3 SMG6 SMIM14 SMYD3 SNAP25 SPATS2 SPATS2L SPG11 SPIDR SQSTM1 SRPK2 SSH2
STAM2 STAT3 STXBP4 STYXL1 SULF2 SUPT6H SVIL TACC2 TAOK3 TBC1D22A TBC1D8 TBCE TBL1X TBX18 TCF12 TENT2 TGFBI TGFBR2 THRB THSD4 THSD7A TM9SF2 TMEM41B TMOD3 TMPRSS4
TMTC2 TNFAIP8 TNFRSF10B TNPO1 TNRC18 TNS3 TPM4 TRA2A TRAPPC8 TRIO TRPM7 TSPAN14 TTC28 TTC39B TXN2 TXNRD1 UBA2 UBAC2 UBAP2 UBE2D2 UBE2E2 UBE2G1 UBE2H UBE3A UBE3C
UBR1 UBR4 UBR5 UEVLD UGGT1 ULK4 UNC13B UNK UPF3B USP3 USP36 USP53 UTY VAV3 VCAN VEZT VPS37A VPS54 VPS8 VTI1A WDFY2 WDFY3 WDPCP WDR11 WDR33
WDR35 WDR41 WDR44 WDR59 WDR73 WWOX XIAP XPO1 XPR1 XRN1 YARS1 YWHAG YWHAQ ZCCHC7 ZFAND3 ZFYVE9 ZNF207 ZNF518A ZNF609 ZNF618 ZNF638 ZNF704 ZP3 ZSWIM6
